Gene list: transfection with siRNA targeting metastasis suppressor MAP2K7 GSE53668 mcf7:254
Species: Homo sapiens
Database: Enrichr library MCF7 Perturbations from GEO
Study: GSE53668
Set type: genes differentially expressed in MCF7 cells after a perturbation
Resource: http://www.ncbi.nlm.nih.gov/geo/

Up-regulated or higher (461):
PFDN4, ITGAE, CD63, KGD4, GDE1, BEX3, MTCH1, SMNDC1, SPPL2A, NUDT19, SMG1P5, MRPS28, UNG, MRPL33, TRIM16, POLE3, ZNG1A, PSMA1, RNF11, SLC25A32, PSMD10, BOD1, GNG10, PSMA2, SUMO2,
BASP1, HNRNPK, ABRACL, PTTG1IP, GOLPH3, MRPL3, DEK, ARMCX1, ATP5ME, RPS27L, MRPL50, EXOSC8, ATP1B1, SPTLC1, CNBP, EIF3E, SGPP1, LAPTM4A, ODC1, B2M, PSMD12, CAPZA1, ACTL6A, MSRB1, STAG2,
TOMM20, SF3B5, HMGN3, CHCHD1, ARL6IP1, TKT, USP32, SSR1, DEPDC1B, SNRPB2, ASAH1, KPNA2, COMMD8, ISCA1, LOC728825, NRAS, DAP3, SOD1, BLOC1S2, RAB6C, EIF2A, NHP2, STARD7, SEC22B, PHB2,
YWHAQ, ABCE1, CREG1, DKK1, CBX3, ATP5MK, TMEM64, MORF4, AZIN1, SELENOF, BAMBI, ATP5PF, PTMAP5, PRDX1, NQO1, DLD, VAMP7, FUBP3, HSCB, KDELR2, NDUFB9, RAP2C, PPT1, ANP32A, MFSD1,
CD24, HSPA1A, NELFCD, CUTA, RPA3, SSB, GCA, RPL36AL, EBPL, TIMCC, TM9SF2, DBF4, LAMTOR1, HNRNPC, UQCRH, ANAPC16, SCP2, H2AC6, CMC1, CSE1L, SERINC1, AMD1, ATRAID, NOP58, SPTSSA,
CEACAM6, ALDH9A1, DCAF13, STRAP, PPP1CC, SNX6, WDR82, NET1, JTB, CIB1, SUCO, BAG3, NPTN, SNRPE, PRR13, HLTF, ATP5F1E, USP32P2, ETFA, SH3BGRL, SEC11A, RPS9, SLC25A43, PPIL1, MIR21,
RXRA, METTL2B, ZCRB1, SEC23A, SF3B6, OTUD6B, LAPTM4B, EAPP, ASNSD1, NMD3, RTN4, GSKIP, CPNE3, POMP, TXNDC9, MEST, CIAO2A, UBA2, LYPLA1, TPD52, RND3, CLIC1, RPS6KB1, SUMO1, SLC35A1,
DPM1, RNF149, SNRPF, PSMC1, GNG5, TMEM14C, TVP23B, CHCHD3, TPBG, POLR2I, AMZ2, RCN2, GNAI3, ATP5MC3, PTP4A2, SLC25A24, ARPC1B, TOMM5, LMNB1, SNHG8, BCAS3, LSM5, MT1HL1, AUP1, RSL24D1,
VDAC3, KRT10, SKP1, SF3B1, EID1, HNRNPR, RINT1, SMS, PPP1CB, RPL26, UQCRFS1, HSPE1, ZC3H15, NAF1, CENPK, NEDD8, TATDN1, DNAJC15, LAMTOR5, PSMD14, TMEM38B, ALG8, SKA2, PRMT6, GGH,
UBE2E3, PAIP1, OLA1, NHERF1, TMEM126A, PRDX4, NME1, LXN, GCSHP5, KCTD3, SNRPD1, RPL22L1, ME1, FBL, THOC7, MDH2, NDUFA3, RBX1, CMTR2, PARK7, ZDHHC20, CD164, TMA7, SAC3D1, POLR1D,
CDKN1B, CCNB1, RPL19, ACTR3, SRP19, TXN, PRDX5, C12orf57, SUCLA2, RHPN2, COX5B, PFDN5, CCNC, EIF1AX, NARS1, COX7A2L, MICU2, TOB1, ACKR3, DIMT1, TMEM167A, PTP4A1, DECR1, TMX1, ANXA7,
EIF4A3, NUP35, ISCU, DSTN, COX5A, NDUFA1, SEMA3C, MRPL36, HNRNPUL1, NDUFV2, BLVRB, SRP14, LOC100129361, SEC23B, MGST1, PSMA6, TMEM123, COX6B1, PSMB5, PHLDA2, LOC100506847, GTPBP4, ORC6, GTF3C6, FUNDC1,
RACGAP1, XPOT, ENOPH1, BRK1, PNMA1, PFN1, COPS9, LAP3, RPS13, ATP5MJ, ZNF146, PARD6B, SMIM15, SMIM30, C1D, TMEM14A, SMIM26, PFN2, H2BC12, ADIPOR1, RPL26L1, SRSF11, NUCLEOLIN, ATP6AP1, COX7B,
RPL36, STK26, UBR7, NAP1L1, PDCL3P4, FTH1P5, SEC61G, NTAQ1, HADHB, ZFAND1, CHMP5, SLC7A5, NDUFA5, RNF114, NDUFA12, EIF3I, CWC15, TST, CETN2, PCNA, PEDS1-UBE2V1, ARL8B, RPL23, CCNG1, SPCS1,
MRPL53, BTG1, ERH, MOB1A, MAPK6, NOL11, UBE2A, ITM2B, RPS8, TSPYL4, TCEAL1, ATP5PD, PSMC6, SSR4, YWHAZ, PSMB3, BZW1, UBQLN1, CNIH1, TMED7, MRPS30, GPX4, PPA1, PLK2, CMPK1,
SUMO4, NDUFB11, MT-CO3, PRELID1, CAPZA2, MMADHC, SDCBP, RPL7L1, OSTC, COPS3, CDIPT, CHMP2B, DCPH1, SLC25A6, TOP2B, DPH3, PSMG1, FMR1, SRSF7, C12orf75, MTHFD2, TRIAP1, MRPS24, MAL2, COX7A2,
TOMM7, EIF3M, S100P, SNRPA1, KPNB1, FTL, SNHG19, ZNF217, RAD21, EEIG2, ISOC1, RPS14P3, TPRKB, ZMPSTE24, NDUFC1, WWP1, NRIP1, CHCHD2, CRNDE, EBAG9, PLEKHF2, ZFAS1, BTBD1, HIKESHI, TMED2,
SEM1, NAA50, RAD51AP1, SYPL1, GAS5, UQCR11, HIF1A, TXNDC12, BCAS2, ARPP19, CYP51A1, YWHAG, MRPS21, PSMA4, KTN1, ZNG1F, SCOC, ASF1A, GATD3, CYC1, RPP40, IER3, RPL4, DHX40, WSB2,
C1QBP, SLC38A6, ARRDC3, APEX1, TMEM258, ELOC, COXFA4, APPBP2, B3GALNT1, HACD2, AKR1C3

Down-regulated or lower (139):
TUBA1A, MT-ND2, TUBB3, HSPA1B, NPM1, TUBA1C, PTMA, RPS20, EEF1A1, CDK2AP1, RPS19, CDK1, RPL23A, HNRNPAB, DSP, RPSA, GNAS, PRC1, RPS3A, MT-ND4, HMGN2, KIF20A, RPL36A, EEF1A1P9, AGR3,
RPS29, HSPD1, RPL7A, RAB31, SET, RPLP0, DCAF6, AMIGO2, SERPINA3, HNRNPA1P10, GPRC5A, TPD52L1, ACTG1, NBPF14, RPL39, SLC25A5, RRM2, CELSR2, RPL27A, TSPAN13, RPS16, RPS15, RPS7, RPS4X, HNRNPA3,
KRT18, RPS14, RPL13A, KRT19, ALYREF, GNPNAT1, GGCT, HMGN1, TFF1, LPCAT1, MRFAP1, RPL30, H3P6, RPL21, RPS23, TUBA1B, TCEAL3, FAU, SLC39A6, RPS21, SRP9, RPS6, AGR2, RPL24, SEC13,
NACA, MTHFD1, MT-CO1, PGAM1, TMSB10, EIF4A1, TPT1, MYL6, CLTC, RPL13AP6, RPL37A, HSP90AA1, TMSB4X, PPIC, RPL9, MT-ND3, H3-3B, ACTB, TUBB, PABPC1, RPS18, SLC25A3, GAPDH, HSPB1, RPL12,
RPL6, RPLP0P6, RPL32, COX6C, MT-ATP6, RPLP1, RPL34, RPS15A, CFL1, MGP, MT-CO2, H4C3, RPL35, RPL41, MYO5C, CDH1, POLR2G, PRKAR1A, RHOBTB3, ID1, HUWE1, RPS24, NDUFAB1, NBPF9, TRMT5,
RPS12, SPINT2, RPS27, RPL3, RPS17, NBPF15, RPS2, CALM2, PSMD6, UBC, PPIA, VBP1, FEN1, PTGES3
